Organism: Homo sapiens
Source: Enrichr library HDSigDB Human 2021
Set type: gene signatures collected for Huntington's disease research
Resource: https://www.hdinhd.org/

Genes (249):
ABI3BP, ADCYAP1, ADGRB1, ADGRD1, ADRB1, AGBL4, AKAP6, ANKRD13D, APOA1, ARG2, ARHGAP15, ARHGAP20, ARHGAP32, ARL4D, ARPP19, ARPP21, ASAP1, ATP1A1, ATP2A2, ATP2B2, ATP5MK, ATP6V1D, B4GALT2, BBLN, BSN,
BTBD8, C2CD4C, CA10, CABP1, CACNA1A, CACNA1I, CACNB3, CADM3, CALML3, CAMK2N1, CAMKK2, CCDC92B, CCKBR, CCN4, CDH18, CHRM4, CISH, CMPK2, CNTNAP5, COBL, COL5A1, COL6A1, CORO2A, CPA2, CPNE9,
CRHR1, CST6, CUX1, CWH43, CYP26B1, DACT2, DKKL1, DOC2A, DOCK3, DTL, E2F1, EMX1, EPHA8, EPOP, ERC2, EVI5, EXPH5, FAM171A2, FAP, FBXL2, FHOD3, FNDC9, FOXP2, FRZB, FST,
FSTL4, GABBR2, GALT, GDPD5, GFRA2, GOLGA7B, GP1BB, GPR153, GPR26, GPR88, GRIK3, GRM2, GRM8, GSG1L, GUCY2GP, HBQ1, HKDC1, HS3ST2, HTR1F, HTR2A, IGSF21, IGSF9, IL12A, IL1RAPL1, IL1RAPL2,
ILDR2, IPCEF1, ISLR2, JOSD1, KAZALD1, KCNH1, KCNH4, KCNH5, KCNH7, KCNJ11, KCNJ9, KCNK4, KCNS1, KCNT1, KCNT2, KIAA1549L, KIFC2, KLHDC8A, KLHL1, KLHL40, KRT12, KRT222, LARS2, LINC02210-CRHR1, LPCAT4,
LRRK2, LSM11, LY6G6E, MAPK11, MAPK12, MAT2B, MCTP1, MEDAG, MEF2C, MGAT4C, MGST3, MIR218-1, MYH3, MYL4, MYRIP, NECAB3, NEGR1, NEU2, NHSL3, NKIRAS1, NKX3-1, NME1, NMNAT3, NPNT, NTN5,
NTSR1, NUMB, NWD2, NXPH3, OCM, OCM2, OPN3, OPRK1, OSBP2, OSBPL1A, OTUD3, OVOL2, PACS1, PAK1, PAK5, PCDH7, PCDHAC1, PCP4, PCSK5, PDE1B, PDE8A, PDE8B, PDZRN3, PFKP, PI4KA,
PIP5K1C, PLK5, PNMA1, POU6F1, POU6F2, PPARG, PPM1L, PRDM8, PRKACB, PRKG2, PRRT2, PRRT3, PSMB10, PTPRK, QTMAN, R3HDM2, RANGAP1, RAP1GAP2, RASGEF1C, RPRM, RPS6KA3, RRAGD, RSPO1, RTL1, RXFP2,
SAMD12, SCN4B, SCUBE1, SDK2, SEC16B, SEMA3A, SEMA5B, SHF, SKAP1, SLC16A11, SLC24A2, SLCO4C1, SLIT1, SLIT2, SNORC, SOX5, SRPX2, SSTR2, ST3GAL5, STARD10, STAT4, STRBP, STX1A, SULT2B1, TBR1,
TCAP, TIAM2, TLE4, TMEM114, TMEM132A, TMEM132C, TMEM132D, TMEM178A, TMEM215, TMEM40, TMEM74B, TNNC1, TPBG, TRHDE, TRHR, TSNAX, TSPAN11, TTL, TXNRD2, UCHL5, VOPP1, VWA5B2, WNT10A, ZNF367

Set: S1 Pyramidal Neuron-Enriched Genes PMID25700174
Study: PMID:25700174
